Set: BRD-K06426971_-666_HEPG2_6.0_h_10.0_um
Species: Homo sapiens
Database: Harmonizome dataset LINCS L1000 CMAP Signatures of Differentially Expressed Genes for Small Molecules
Set type: small molecule perturbation
Association: gene-small molecule associations by differential expression of gene following small molecule perturbation
Measurement: gene expression by L1000 assay

Increased expression (91):
- 1060P11.3
- ALOX5AP (arachidonate 5-lipoxygenase activating protein)
- AMIGO2 (adhesion molecule with Ig like domain 2)
- ATF3 (activating transcription factor 3)
- BTG2 (BTG anti-proliferation factor 2)
- C1QA (complement C1q A chain)
- C1QB (complement C1q B chain)
- C4BPA (complement component 4 binding protein alpha)
- CCL4 (C-C motif chemokine ligand 4)
- CCN1 (cellular communication network factor 1)
- CCN2 (cellular communication network factor 2)
- CD14 (CD14 molecule)
- CD163 (CD163 molecule)
- CD300A (CD300a molecule)
- CHI3L1 (chitinase 3 like 1)
- CHMP4A (charged multivesicular body protein 4A)
- CITED2 (Cbp/p300 interacting transactivator with ED-rich tail 2)
- DDIT4 (DNA damage inducible transcript 4)
- DLC1 (DLC1 Rho GTPase activating protein)
- DUSP1 (dual specificity phosphatase 1)
- DUSP2 (dual specificity phosphatase 2)
- DUSP5 (dual specificity phosphatase 5)
- ECM1 (extracellular matrix protein 1)
- EGR1 (early growth response 1)
- EGR2 (early growth response 2)
- ELANE (elastase, neutrophil expressed)
- EXT1 (exostosin glycosyltransferase 1)
- FCGR1BP (Fc gamma receptor Ib, pseudogene)
- FCGR2A (Fc gamma receptor IIa)
- FCGR2C (Fc gamma receptor IIc (gene/pseudogene))
- FOLR1 (folate receptor alpha)
- FOS (Fos proto-oncogene, AP-1 transcription factor subunit)
- FOSB (FosB proto-oncogene, AP-1 transcription factor subunit)
- GADD45A (growth arrest and DNA damage inducible alpha)
- GADD45B (growth arrest and DNA damage inducible beta)
- GNA15 (G protein subunit alpha 15)
- HBB (hemoglobin subunit beta)
- HES1 (hes family bHLH transcription factor 1)
- HMOX1 (heme oxygenase 1)
- HP (haptoglobin)
- HPGD (15-hydroxyprostaglandin dehydrogenase)
- HSD17B6 (hydroxysteroid 17-beta dehydrogenase 6)
- ID1 (inhibitor of DNA binding 1)
- ID2 (inhibitor of DNA binding 2)
- IER2 (immediate early response 2)
- IER5 (immediate early response 5)
- INHBA (inhibin subunit beta A)
- ITGA4 (integrin subunit alpha 4)
- ITGB2 (integrin subunit beta 2)
- JUN (Jun proto-oncogene, AP-1 transcription factor subunit)
- JUNB (JunB proto-oncogene, AP-1 transcription factor subunit)
- KLF6 (KLF transcription factor 6)
- LYPD1 (LY6/PLAUR domain containing 1)
- METRN (meteorin, glial cell differentiation regulator)
- MFAP3L (microfibril associated protein 3 like)
- MLLT11 (MLLT11 transcription factor 7 cofactor)
- MNDA (myeloid cell nuclear differentiation antigen)
- MS4A4A (membrane spanning 4-domains A4A)
- NOX4 (NADPH oxidase 4)
- NR4A1 (nuclear receptor subfamily 4 group A member 1)
- NR4A2 (nuclear receptor subfamily 4 group A member 2)
- PLCB4 (phospholipase C beta 4)
- PLEKHM1 (pleckstrin homology and RUN domain containing M1)
- PXMP2 (peroxisomal membrane protein 2)
- RAB31 (RAB31, member RAS oncogene family)
- RABGAP1L (RAB GTPase activating protein 1 like)
- RARRES2 (retinoic acid receptor responder 2)
- REEP1 (receptor accessory protein 1)
- RGS1 (regulator of G protein signaling 1)
- RGS4 (regulator of G protein signaling 4)
- S100A8 (S100 calcium binding protein A8)
- SAMSN1 (SAM domain, SH3 domain and nuclear localization signals 1)
- SDC1 (syndecan 1)
- SEZ6L2 (seizure related 6 homolog like 2)
- SGK1 (serum/glucocorticoid regulated kinase 1)
- SLC27A3 (solute carrier family 27 member 3)
- SLPI (secretory leukocyte peptidase inhibitor)
- SMARCA2 (SWI/SNF related BAF chromatin remodeling complex subunit ATPase 2)
- SNX11 (sorting nexin 11)
- SRGN (serglycin)
- STEAP3 (STEAP3 metalloreductase)
- SUSD4 (sushi domain containing 4)
- TFAP2A (transcription factor AP-2 alpha)
- TFPI2 (tissue factor pathway inhibitor 2)
- TIMP1 (TIMP metallopeptidase inhibitor 1)
- TMEM45A (transmembrane protein 45A)
- TST (thiosulfate sulfurtransferase)
- TYROBP (transmembrane immune signaling adaptor TYROBP)
- VSIG4 (V-set and immunoglobulin domain containing 4)
- ZFP36 (ZFP36 zinc finger CCCH-type)
- ZFP36L1 (ZFP36 like 1 zinc finger CCCH-type)

Decreased expression (55):
HLA-DRA, TFPI, CXCL5, CCNC, XIST, SELL, C2CD2, CD36, THBS4, PLS3, EIF2S3, AKR1C1, CD59, ARFIP2, IL6ST, SCNN1A, TCL1A, COL15A1, EIF5, IGHM, CCL20, ENPP2, NAMPT, AKR1C3, PLPP3,
GSAP, CD58, MMP12, CA12, ACKR1, SCML1, TGFBR2, CNN3, SPARCL1, CD24, DHRS2, SOD2, MRTFB, PLPP1, DST, CRYBG1, BCL11A, TBL1XR1, NRIP1, CCNB1, PLA2G2A, CANX, TSPAN13, TKTL1, ADIPOQ,
PTBP3, DLK1, LTB, BIRC3, TNPO1
